GSE162087 0 V 1 DEXAMETHASONE MOUSE
Mus musculus, Enrichr library RummaGEO DrugPerturbations 2025

Study: GSE162087
Set type: genes differentially expressed after treatment with a drug or compound
Resource: https://rummageo.com/

Up-regulated or higher (822):
Rnf13, Dkk3, Tgm2, Nacc2, Fgf11, Nfil3, Rab6b, Trpm2, Pygb, Pcdh15, Pip4k2c, Tanc1, Tecpr1, Snn, Ern1, Fkbp5, Pde10a, Syt11, Nrn1, Ext1, Sgk1, Ube2h, Add1, Mxd4, Ppt1,
Abat, Smim30, Reep2, Aldoc, Mitf, Arel1, Hexb, Psen2, Cacnb1, Cln3, Tom1l2, Susd6, Pik3ip1, Gabarapl1, Fez2, Rraga, Lmbrd1, Slc1a4, Lhfpl2, N4bp2l1, Gpt2, Dmkn, Lck, Inafm2, Oaz2,
Syt1, Pck2, Wars1, Ppm1h, Srxn1, Ulk2, Bcl11b, Rps6ka2, Lrrc8b, Vwa5b1, Ascc2, Clcf1, Ppp1r9a, Tnfaip2, Tmem167b, Kif21b, Iqsec2, Fbxl17, Ccnd2, Eaf1, Ddx25, Vegfa, L1cam, Fam171b, Tnip2,
Zfp467, Slc25a46, Samd4, Fuca2, Pnrc1, Ghitm, Cyb561d1, Rab3c, Zfand3, Ramp1, Tppp3, Sgsm1, Pink1, Efna3, Bhlhe40, Nipal3, Snap47, Pik3r3, Sgms2, Insig1, Ctsz, Abcd4, Btrc, Ly6e, Ache,
Daam1, Aldh1l2, Entpd3, Eci2, Tmbim6, Kdm7a, Pak1ip1, Elapor2, Plekhg1, Myorg, Pced1a, Pdcd4, Castor2, Zhx3, Asic1, Tmem19, Tsc22d3, Hdac11, Arl8a, Bmp7, S100a16, Aplp2, Celf4, Sqstm1, Dgka,
Atp6v0a1, Scarb2, Nfasc, Ephx1, Acsl4, Alg2, Extl1, Cds2, Snap91, Cdkn1a, Mapk3, Cnksr3, Cobll1, Btg2, Ccpg1, Jakmip1, Anxa4, Lgals3bp, Axl, Mettl27, Zyg11b, Dcaf6, Ptprn, Chgb, Agtrap,
Tmod1, Secisbp2l, Prcp, Fam114a1, P2rx4, Septin8, Clcn6, Rnf157, Resp18, B4galt6, Ctso, Khk, G0s2, Fads6, Ptgfr, Sv2a, Grn, Hpca, Pnma8b, Iqsec1, Csrnp3, Rnf213, Atp6v0e2, Sh3bgrl3, Meiob,
Syt4, Fuca1, Pcsk6, Pirt, Ube2w, Myadm, Itga3, Atp6v1f, Avl9, Lrpap1, Mapk8ip2, Tex2, Arhgef17, Uap1l1, Adipor2, Cacna1c, Stard3nl, Acss2, Ip6k1, Dynll2, Pik3r1, Leprotl1, Cnga3, Rragd, Aig1,
Eva1c, Lonp1, Dagla, Rhbdd1, Tesc, Fam234a, Clic4, Aatk, Stx7, Snapin, Dpp7, Zfp655, Tmem50a, Snrk, Ndrg2, Ifnar2, Psenen, Ralgps2, Sema4d, Tbc1d9b, Syngr3, Gng2, Phf10, Mknk1, Actn1,
Dusp10, Cyp51, Dusp6, Slc40a1, Gpr85, Aldh3b1, Apbb2, Klhl9, Enah, Tmem145, Dlg3, Arl14ep, Gab2, Sfxn3, Tspan31, Trpv2, Serpinf1, Syt2, Pcnx1, Atf5, Drgx, Chac1, Tshz2, Tspyl1, Cd47,
Vamp4, Tspyl4, Nlgn2, Ppp1r16b, Stxbp1, Scamp1, Zbtb7b, Padi2, Cpe, Vps13d, Sesn2, Map3k5, Slc17a7, Ppm1l, Dync2li1, Gadd45a, Spred2, Atp6ap2, Clvs1, Creg1, Dstyk, Saraf, Smim3, Hhipl1, Snph,
Ddit3, Fads1, Napb, Prnp, Usp11, Dusp8, Chst11, Trim32, Nol3, Zfyve1, Tmem151a, Il6st, Sel1l3, Pik3r2, Syp, Lrig1, Mib2, Hspa2, Cstb, B3gnt3, Tap2, Ncstn, Clip4, Gdap1, Prag1,
Tmeff2, Slc26a1, Klhl24, Trim24, Stmn2, Ndrg4, Slc38a7, Myo18a, Wdr45, Bche, Large1, Fzd7, Gnb3, Sh2d5, Pld3, Hrk, Lcn2, Trpt1, Sars1, Prkce, Ctsl, Trib3, Slc35f5, Clip3, Etnk2,
Serinc1, Maged2, Slc7a3, Bmal1, Armcx3, Arhgap12, Tor3a, Rassf3, Gba1, Tpbgl, Man2b1, Ccdc9b, Acsl1, Lpin1, Dhrs7, Parm1, Itga2, Map3k12, Rab3d, Stxbp2, Spata2, Dcaf8, Vwa5b2, Sult4a1, Wipi1,
Pitpnc1, Samd8, Oplah, Capn5, Sgpl1, Rap1b, Kcnq2, Mfsd6, Neil1, Lynx1, Lgals8, Rab5b, Rin1, Lrrc3, Kyat1, Enc1, Mia3, Lrp1, Fam131a, Arhgef2, Srrm4, Usp32, Cp, Fam163a, Mcub,
Usp22, Gnpda1, Cers4, Hif1a, Bco1, Gm2a, Ptgir, Zc3hav1, Cd81, Paip2, Astn1, Gnao1, Rab39b, Scara5, Mmp19, IFI27L2, Pcyox1, Gpr137b, Aebp1, Apobec1, Mat2a, Nupr1, Osbpl2, Nfe2l2, Extl2,
Igf1r, Ncoa1, Bcl2l1, Sh3pxd2a, Ccdc136, Hbp1, Foxo3, Rigi, Syngr1, Wdr93, Cnppd1, Prr13, Zkscan14, Diras1, Traf3ip2, Chd5, Slc44a2, Kdm5b, Nmnat2, Ccdc177, Rhou, Fkbp14, Parp8, Abca1, Fn1,
Reep6, Jade2, Myo6, Ctsd, Dtx1, Mideas, Atp6v1g1, Xpr1, Reep1, Rras, Tnrc6c, Coa5, Mfsd11, Klf11, Pip4k2b, Fdft1, Apba1, Ctns, Scpep1, Hid1, Kcnb1, Ldah, Cspg5, Rap1gap, Tmem176b,
Aff4, Syngap1, Parp10, Gpat3, Stat3, Trp53inp2, Suox, Hexa, Ppm1a, Mmp28, Olfml2a, Gaa, Kidins220, Lonrf1, Ypel5, Orm1, Zcchc24, Atg12, Tead4, Tm7sf2, Optn, Trim2, Ypel2, Oxr1, Cpeb4,
Dctn4, Pcmtd1, Dynlt3, Arsa, Ninj1, Adora1, Pi16, Sez6, Rab11fip5, Dysf, Stx5a, Pla2g12a, Ermp1, Cpeb1, Msmo1, Mmp15, Agap1, Kdm4a, Arl4a, Cd9, Nbdy, Gch1, Ndfip1, Socs2, Ypel3,
Asah2, Tns1, Trim56, Gtpbp2, Arhgap23, Glce, Dennd3, Mvb12b, Prom1, Nbr1, Glb1, Cmtm3, Ltbp3, Nfe2l1, Klf3, App, Cd99l2, Zfp703, Ramp2, Dnaaf9, Mgat3, Grhl2, Fyn, Eno2, St6galnac3,
Itga6, Golgb1, Supt3, Decr1, Celsr1, Trim66, Paqr8, Otog, Clip2, Rnf182, Zmym2, Rgmb, Mfhas1, Tpp1, Map4, Bcl6, Camk2n1, Asah1, Tmed3, Cyb5r1, Lhfpl4, Shisa5, Ero1a, Gns, Pycr1,
Aldh6a1, Diras2, Stom, Nyap1, Gpr146, Parp3, Tgfbr3, Plekhb2, Ptp4a3, Ptgs1, Antxr1, Ppp2r5b, Cd276, Timp2, Niban1, Cdsn, Tmem59, Rhoq, Zbtb4, Retreg1, Azin2, Madd, Arhgef3, Alpl, Lonp2,
Bhlhe41, Coro7, Trim25, Cyb561, Lrrc61, Dnajc6, Irgq, Smim10l1, Snx18, Il10rb, Slc2a8, Wnt9a, Tapbp, Ark2c, Ezh1, Crebrf, Ensa, Riok3, Ankrd50, Itfg1, Atf6, Sh2d3c, Prune2, Dnajc14, Prkacb,
Wls, Slc7a11, Svop, Cox7a2l, Prkar1a, Lsamp, Ptprj, Scg5, Nceh1, Sh2b3, Lztr1, Rab5a, Galnt3, Npc2, Cth, Calcoco1, Ccdc47, Esyt1, Chka, Slc18a1, Wfs1, Cdk17, Tmem74, Arsg, Txnip,
Cmip, Rps27a, Wdr7, Tgfbi, Nacad, Adora2a, Prxl2c, Nfix, Bsdc1, Cbx6, Nebl, Stbd1, Gsk3b, Csmd1, Neo1, Rusc1, Syne1, Mgat5, Acox1, Rab22a, Antxr2, Tspyl2, Plin3, Mtmr3, Man2a2,
Fam13a, Snap25, Gusb, Rbp4, Rnf185, Vps39, Ldlr, Rorc, Gabarap, Opcml, Pltp, Haghl, Arrb1, Ogdhl, Igfbp4, Mapre3, Ddit4, Lss, Kif3c, Plxnc1, Smim14, Pde6d, Tfcp2, Adgrb2, Hmgcs1,
Rnf125, Frmpd1, Sgtb, Atp1a1, Stau2, Fbxo42, Grina, Cldn12, Tmem176a, Rell1, Gnas, Kcnj14, Slc7a14, Slc6a9, Btg1, Col13a1, Rnf103, Cyfip2, Renbp, Mapk9, Nhlh1, Ttc39b, Asl, Pacsin3, Gnaz,
Ctsa, Ccdc28a, Cald1, Plin2, Lamp2, Cyb5r2, Pak1, Stc2, Sash1, Tbc1d16, Gys1, Gdi1, Acadl, Npr2, Dusp16, Dync1li2, Itm2c, Mxi1, Tmem106b, Pdzk1ip1, Ebf4, Sez6l2, Tenm4, Maco1, Fosl2,
Gprasp1, Enox1, Atosb, Bace2, Cebpg, Tdrd7, Kcnt1, Plcb4, Csdc2, Dnm1, Phf20, Cacna1b, Itpr3, Disp2, Trub1, Erlec1, Sft2d2, Sema6a, Abca7, Rbpj, Lpl, Tcn2, Prr5, Tcaf1, Bnip3l,
Tspan17, Itgb3, Rab15, Psap, Hsdl2, Fam78b, Got1, Thra, Marveld1, Lrsam1, Fndc3a, Jph3, Tm6sf1, Stox2, Aff1, Synj2, Scg2, Slc12a5, Ip6k2, Aldh2, Ostm1, Dzank1, Itpr2, Arhgef28, Phactr2,
Atp2b3, Kif1a, Sesn3, Vamp1, Serinc3, Os9, Mocs1, Stx17, Trp53inp1, Samd5, Atp6v1b2, Heca, Mvd, Peak1, Erbb3, Galns, Agpat4, Cplx2, Eml2, Ank2, Mmp24, Cgnl1, Acadsb, Gng4, Itm2b,
Exoc6b, Gfral, Ank, Dennd4a, Vcan, Trim35, Cbx4, Slc12a4, Fam117b, Syt3, Ace, Gnb5, Ahsg, Fgf1, Appl2, Flot1, Acox2, Slc24a2, Fcgrt, Pacsin1, Septin5, Mef2a

Down-regulated or lower (1050):
Aaas, Abcb7, Abce1, Acin1, Actb, Actg1, Actr3, Adam19, Adk, Adsl, Aggf1, Agpat5, Ahctf1, Ahsa1, Aifm1, Aimp2, Ak2, Ak6, Akap8, Akr1b1, Alyref, Ampd3, Anapc15, Ankrd52, Anln,
Anp32e, Anxa2, Ap1ar, Ap1s2, Api5, Aqr, Arhgap11a, Arhgap19, Arl5b, Arl6ip6, Arpp19, Asf1b, Aspm, Aspn, Atad2, Atic, Atp2a2, Atp5f1a, Atp5f1b, Atp5f1c, Atp5mc3, Atp5pb, Atpaf2, Aurka, Aurkb,
Azin1, Bacc1, Bambi, Banf1, Bard1, Baz1a, Baz1b, Bcas2, Bccip, Bclaf1, Bdh1, Bend3, Birc5, Birc6, Bmi1, BOLA2B, Bora, Bpnt1, Brca1, Brca2, Brd9, Brix1, Btg3, Bub1, Bub1b,
Bub3, Bud23, Bud31, Bzw1, C1d, C1qbp, Cacybp, Cad, Cand1, Casp2, Cavin2, Cbx1, Cbx3, Cbx5, Ccdc124, Ccdc34, Ccdc86, Ccdc9, Ccna2, Ccnb1, Ccnb2, Ccne1, Ccne2, Ccnf, Ccp110,
Cct2, Cct3, Cct5, Cct6a, Cct7, Cct8, Cdan1, Cdc20, Cdc25a, Cdc25c, Cdc45, Cdc6, Cdc7, Cdca2, Cdca3, Cdca5, Cdca7, Cdca8, Cdk1, Cdk2, Cdk2ap1, Cdk5rap2, Cdkn2c, Cdv3, Cenpa,
Cenpe, Cenpf, Cenpk, Cenpl, Cenpm, Cenpn, Cenpp, Cenpq, Cenps, Cenpu, Cenpw, Cenpx, Cep128, Cep135, Cep152, Cep192, Cep55, Cep76, Cep89, Cetn3, Cfl1, Chaf1a, Chaf1b, Chchd4, Chd3,
Chlsn, Chtop, Cinp, Cip2a, Cited1, Ckap2, Ckap2l, Ckap5, Cks1b, Cks2, Clspn, Cnbp, Cnn2, Cnot1, Cnot11, Cnot6, Commd1, Cops3, Coq7, Cox5a, Cox5b, Cox7a2, Cpsf2, Cpsf6, Creld2,
Crip1, Crlf3, Csde1, Cse1l, Cstf2, Ctcf, Ctnnal1, Ctps1, Daam2, Dazap1, Dbf4, Dbh, Dcaf13, Dck, Dctpp1, Ddx11, Ddx18, Ddx20, Ddx21, Ddx31, Ddx39a, Ddx39b, Ddx3x, Ddx46, Dek,
Depdc1b, Dhfr, Dhx15, Dhx16, Dhx37, Dhx38, Diaph3, Dimt1, Dis3, Dkc1, Dkk1, Dlat, Dlc1, Dlgap5, Dlx2, Dna2, Dnaja1, Dnajb11, Dnajc11, Dnajc2, Dnajc21, Dnajc9, Dnmt1, Dnmt3a, Dnph1,
Dok4, Donson, Dot1l, Dpy30, Drosha, Dsn1, Dtl, Dut, E2f1, E2f2, E2f4, E2f5, E2f7, E2f8, Ebna1bp2, Ect2, Edn1, Edrf1, Eef1d, Eef1e1, Eftud2, Egr1, Eif1b, Eif2s1, EIF2S3,
Eif3a, Eif3b, Eif3d, Eif3l, Eif4a1, Eif4a3, Eif4enif1, Eif4g1, Eif4h, Eif5, Eif5a, Elac2, Elavl1, Emc8, Eme1, Emg1, Eml5, Enoph1, Eny2, Ercc6, Ercc6l, Eri1, Esco2, Espl1, Etf1,
Ewsr1, Exo1, Exosc10, Exosc2, Exosc3, Exosc7, Exosc8, Ezh2, Ezr, Faap24, Fam111a, Fanca, Fancb, Fancd2, Fanci, Fancm, Fat1, Fbl, Fbln1, Fbxo5, Fen1, Fignl1, Fkbp3, Fkbp4, Flna,
Flvcr1, Foxm1, Frmd4a, Fst, Ftsj3, Fubp1, Fus, Fxn, G3bp1, Gar1, Gart, Gas2l3, Gata2, Gclc, Gcsh, Gemin5, Gen1, Get3, Gfm1, Gins1, Gins2, Gins3, Gins4, Gldc, Gle1,
Cycs, Gmeb1, Gmnn, Gmps, Gnl3, Gpatch4, Gpn1, Gpn3, Gpsm2, Gspt1, Gstcd, Gtf2e2, Gtf2f2, Gtf3c2, Gtf3c4, Gtf3c5, Gtf3c6, Gtpbp1, Gtse1, H1f10, H2ax, H2az1, H3-3A, H3-3B, Hars1,
Hat1, Haus1, Haus3, Haus5, Haus6, Hcfc1, Hdac3, Hdac9, Hdgf, Heatr3, Hells, Herc4, Hirip3, Hjurp, Hmgb1, Hmgb2, Hmgb3, Hmgn1, Hmgn2, Hmmr, Hnrnpa1, Hnrnpa2b1, Hnrnpa3, Hnrnpab, Hnrnpd,
Hnrnpdl, Hnrnpf, Hnrnph1, Hnrnpk, Hnrnpl, Hnrnpll, Hnrnpm, Hnrnpr, Hnrnpu, Hnrnpul1, Hpf1, Hrob, Hs2st1, Hsp90aa1, Hsp90b1, Hspa14, Hspa8, Hspd1, Hspe1, Hsph1, Hyou1, Id2, Idh3a, Igfbp5, Ilf2,
Immt, Impdh2, Incenp, Ing1, Ints3, Ints7, Ints8, Ipo5, Ipo9, Iqgap3, Itpa, Jmjd6, Jpt1, Kansl2, Kars1, Khdrbs1, KIAA0586, Kif11, Kif14, Kif15, Kif18a, Kif18b, Kif20a, Kif20b, Kif22,
Kif23, Kif26a, Kif2c, KIF4A, Klhdc4, Knl1, Knstrn, Kntc1, Kpnb1, Krr1, L2hgdh, Lamc1, Lamc2, Larp1, Larp4, Larp7, Lbr, Ldha, Letm1, Lgals1, Lig1, Limk2, Lin28a, Lin28b, Lin9,
Lix1, Lmnb1, Lmnb2, Lnpk, Lrr1, Lrrc59, Lsm12, Lsm14a, Lsm2, Lsm3, Lsm4, Lsm6, Lsm8, Ltn1, Luc7l2, Luc7l3, Lurap1l, Lyar, Macroh2a1, Mad2l1, Magt1, Mak16, Man2a1, Manf, Matn3,
Mbnl1, Mcl1, Mcm10, Mcm2, Mcm3, Mcm4, Mcm5, Mcm6, Mcm7, Mcm8, Mcmbp, Mdc1, Mdh2, Me2, Mecr, Med14, Med8, Melk, Memo1, Mest, Metap2, Mettl16, Mettl3, Mex3b, Micos10,
Mipep, Mis18a, Mis18bp1, Mix23, Mki67, Mmgt1, Mmp17, Mns1, Mphosph10, Mrpl11, Mrpl13, Mrpl18, Mrpl20, Mrpl40, Mrpl42, Mrps25, Mrps26, Mrps35, Mrps7, Mrto4, Msantd3, Msh3, Mtbp, Mtf2, Mtfr2,
Mthfd1, Mtrf1l, Mtx1, Mybbp1a, Mybl2, Mycn, Myef2, Myg1, Myh10, Myo19, Myrip, Naa10, Naa15, Naa50, Naf1, Nans, Nap1l1, Nap1l4, Nasp, Nat10, Ncam1, Ncapd2, Ncapd3, Ncapg, Ncapg2,
Ncaph, Ncbp1, Ncbp2, Ndc1, Ndc80, Nde1, Ndufaf4, Ndufb6, Ndufb7, Nedd1, Neil3, Nek2, Nelfa, Nemp1, Nes, Nfic, Nfyb, Nfyc, Nhp2, Nid1, Nip7, Noa1, Noc2l, Nol11, Nol7,
Nolc1, Nono, Nop10, Nop16, Nop2, Nop56, Nop58, Npm1, Sf1, Nsd2, Nsfl1c, Nsl1, Nsun2, Nsun5, Nucks1, Nucleolin, Nudc, Nudcd2, Nudt4, Nuf2, Nup107, Nup133, Nup155, Nup205, Nup210,
Nup214, Nup37, Nup43, Nup85, Nup88, Nusap1, Nvl, Nxf1, Oat, Odc1, Odf2, Oip5, Ola1, Orc2, Orc6, Oscp1, Otud3, Otud6b, Oxct1, Pa2g4, Pabpn1, Pals2, Parp1, Pbdc1, Pbk,
Pcbp2, Pclaf, Pcna, Pcnt, Pdap1, Pdcd11, Pdia6, Pds5b, Pdss1, Peg10, Pelp1, Pfas, Pfdn4, Pfn1, Pgam1, Pgam5, Phf20l1, Phf5a, Phtf2, Pif1, Piga, Pim2, Pimreg, Pinx1, Pir,
Pitrm1, Pkm, Pkp4, Plekha8, Plk1, Plk4, Plp2, Plxnd1, Pmf1, Pnn, Pno1, Pnpt1, Poc5, Pola1, Pola2, Pold1, Pold3, Pole, Pole2, Polg, Polh, Polq, Polr1a, Rpa2, Polr1b, Polr1d,
Polr2b, Polr2f, Polr3e, Pomp, Pou4f2, Ppa1, Ppat, Ppfibp2, Ppid, Ppih, Ppil1, Ppm1g, Ppp1ca, Ppp1r2, Ppp2r5d, Ppp4r2, Prc1, Prim1, Prim2, Prmt1, Prmt5, Prpf19, Prpf3, Prpf38a, Prpf4,
Prpf40a, Prpf8, Prps1, Prr11, Psma1, Psma5, Psma7, Psmb6, Psmb7, Psmc2, Psmc3, Psmc3ip, Psmc6, Psmd1, Psmd12, Psmd13, Psmd2, Psmd3, Psmd6, Psmd7, Psme4, Psrc1, Ptbp1, Ptbp3, Ptcd3,
Ptges3, Ptma, Ptn, Pttg1, Pum3, Pus1, Pus7l, Rac1, Racgap1, Rad1, Rad18, Rad21, Rad51ap1, Ranbp1, Ranbp3, Rangap1, Rangrf, Rbbp7, Rbbp8, Rbl1, Rbm10, Rbm15, Rbm19, Rbm25, Rbm3,
Rbm8a, Rbmx2, Rbx1, Rcc1, Recql, Rfc3, Rfc5, Rfwd3, Rheb, Rnaseh2b, Rnpc3, Rnps1, Rpa1, Rpf2, Rpl36al, Rpl7a, Rpn1, Rps2, Rps6ka6, Rrm1, Rrm2, Rrn3, Rrp12, Rrp15, Rrp1b,
Rrp9, Rrs1, Rsl1d1, Rtel1, Rtkn2, Ruvbl1, S100a10, Sack1d, Sae1, Safb2, Samhd1, Sarnp, Sart1, Sart3, Saxo6, Scn9a, Scoc, Sdad1, Sdhd, Sec13, Senp1, Sephs1, Septin2, Septin7, Serbp1,
Set, Setdb1, Sf3a1, Sf3a2, Sf3b1, Sf3b2, Sf3b3, Sfpq, SGO2, Shcbp1, Shmt1, Sigmar1, Sirt1, Siva1, Ska1, Ska2, Skp1, Skp2, Slain2, Slbp, Slc12a2, Slc25a38, Slc25a5, Slc29a2, Slc30a5,
Sltm, Smad7, Smarca4, Smarca5, Smarcc1, Smarcc2, Smarce1, Smc1a, Smc2, Smc3, Smc4, Smc5, Smc6, Smchd1, Smg5, Smndc1, Smpdl3b, Sms, Smtn, Smu1, Snapc4, Snrnp200, Snrnp70, Snrpa, Snrpa1,
Snrpb, Snrpc, Snrpd1, Snrpd2, Snrpd3, Snrpf, Snrpg, Snu13, Sp1, Spaca6, Spag5, Sparc, Spast, Spc24, Spc25, Spdl1, Srm, Srp19, Srp9, Srrm1, Srrt, Srsf1, Srsf10, Srsf11, Srsf2,
Srsf3, Srsf4, Srsf6, Srsf7, Srsf9, Ss18, Ssb, Ssrp1, Stip1, Stk17b, Stmn1, Strap, Sumo2, Supt16, Suv39h1, Suv39h2, Syncrip, Tacc3, Taf1d, Taf4, Tardbp, Tatdn2, Tbk1, Tbl2, Tbx2,
Tbx20, Tcerg1, Tcf19, Tcof1, Tcp1, Tdg, Tedc1, Tedc2, Tent4a, Terf1, Tex10, Tex13b, Tex30, Tfap2b, Tfdp1, Tfrc, Tgfbrap1, Tgif2, Thbs4, Thg1l, Thoc3, Tial1, Ticrr, Timeless, Timm50,
Tipin, Tk1, Tlcd3a, Tln2, Tma16, Tma7, Tmed1, Tmem258, Tmod3, Tmpo, Tmsb10, Tmtc3, Tnpo3, Tomm5, Tomm6, Tonsl, Top1, Top2a, Topbp1, Tpm3, Tpm4, Tpx2, Tra2a, Tra2b, Tram1,
Trim27, Trim28, Trim59, Trim68, Trim71, Trip13, Trmt11, Troap, Tsfm, Tsr1, Ttk, Ttc14, Ttf2, Ttll4, Tuba1b, Tuba1c, Tubb4a, Tubb4b, Tubb6, Tube1, Tubgcp2, Tubgcp3, Tufm, Txn1, Txndc17,
Txnl1, Txnl4a, Txnrd2, Tyms, U2af2, U2surp, Uap1, Uba1, Uba2, Ubap2, Ube2c, Ube2d3, Ube2i, Ube2s, Ubtf, Uchl3, Uchl5, Ugdh, Uhrf1, Umps, Upf3a, Uqcrb, Uqcrc1, Urb1, Usp1, Usp7,
Utp14a, Utp15, Utp18, Utp20, Vbp1, Vcl, Vcp, Vcpkmt, Vdac2, Vim, Vps36, Blm, Vrk1, Wbp11, Wdhd1, Wdr1, Wdr12, Wdr18, Wdr35, Wdr43, Wdr46, Wdr62, Wdr75, Wdr76, Wee1,
Wwc2, XNDC1N, Xpo1, Xrcc1, Rad51, Ybx1, Ybx3, Yme1l1, Yrdc, Ywhae, Zan, Zbed4, Zcchc8, Zcchc9, Zcrb1, Zfp143, Zfp207, Zfp410, Zgrf1, Zmynd19, Znhit1, Zrsr2, Zwilch
